Gene set: Edoxaban (tosylate monohydrate)_LOX-IMVI
Species: Homo sapiens
Database: Harmonizome dataset Tahoe Therapeutics Tahoe 100M Perturbation Atlas
Description: Edoxaban (tosylate monohydrate) perturbation in LOX-IMVI cell line (Tahoe Therapeutics)
Set type: drug perturbation
Association: gene-drug perturbation associations by differential expression of gene following drug perturbation
Measurement: gene expression by RNA-seq

Increased expression (100):
- AKAP12 (A-kinase anchoring protein 12)
- PLOD2 (procollagen-lysine,2-oxoglutarate 5-dioxygenase 2)
- KDM3A (lysine demethylase 3A)
- HSP90AB1 (heat shock protein 90 alpha family class B member 1)
- HSP90B1 (heat shock protein 90 beta family member 1)
- MYH9 (myosin heavy chain 9)
- ITGB1 (integrin subunit beta 1)
- EPB41L2 (erythrocyte membrane protein band 4.1 like 2)
- ZNF292 (zinc finger protein 292)
- NUP58 (nucleoporin 58)
- PKM (pyruvate kinase M1/2)
- YWHAZ (tyrosine 3-monooxygenase/tryptophan 5-monooxygenase activation protein zeta)
- HNRNPA2B1 (heterogeneous nuclear ribonucleoprotein A2/B1)
- NAP1L1 (nucleosome assembly protein 1 like 1)
- UBR5 (ubiquitin protein ligase E3 component n-recognin 5)
- PGK1 (phosphoglycerate kinase 1)
- PABPC1 (poly(A) binding protein cytoplasmic 1)
- FNDC3B (fibronectin type III domain containing 3B)
- HNRNPU (heterogeneous nuclear ribonucleoprotein U)
- DST (dystonin)
- NPM1 (nucleophosmin 1)
- AHNAK (AHNAK nucleoprotein)
- PTMA (prothymosin alpha)
- APP (amyloid beta precursor protein)
- EIF1 (eukaryotic translation initiation factor 1)
- ASPH (aspartate beta-hydroxylase)
- SPAG9 (sperm associated antigen 9)
- HNRNPA1 (heterogeneous nuclear ribonucleoprotein A1)
- ERO1A (endoplasmic reticulum oxidoreductase 1 alpha)
- WSB1 (WD repeat and SOCS box containing 1)
- NAMPT (nicotinamide phosphoribosyltransferase)
- ELL2 (elongation factor for RNA polymerase II 2)
- GPC6 (glypican 6)
- P4HA1 (prolyl 4-hydroxylase subunit alpha 1)
- ADAM9 (ADAM metallopeptidase domain 9)
- SRRM2 (serine/arginine repetitive matrix 2)
- RAD21 (RAD21 cohesin complex component)
- HSP90AA1 (heat shock protein 90 alpha family class A member 1)
- WDR45B (WD repeat domain 45B)
- ATP13A3 (ATPase 13A3)
- KLF7 (KLF transcription factor 7)
- NCKAP1 (NCK associated protein 1)
- HSPA8 (heat shock protein family A (Hsp70) member 8)
- DTNA (dystrobrevin alpha)
- EEF1A1 (eukaryotic translation elongation factor 1 alpha 1)
- MED13L (mediator complex subunit 13L)
- DYNC1H1 (dynein cytoplasmic 1 heavy chain 1)
- GBE1 (1,4-alpha-glucan branching enzyme 1)
- PPP3CA (protein phosphatase 3 catalytic subunit alpha)
- LUC7L3 (LUC7 like 3 pre-mRNA splicing factor)
- MMP12 (matrix metallopeptidase 12)
- OGT (O-linked N-acetylglucosamine (GlcNAc) transferase)
- ERRFI1 (ERBB receptor feedback inhibitor 1)
- ENO1 (enolase 1)
- MXI1 (MAX interactor 1, dimerization protein)
- TRIO (trio Rho guanine nucleotide exchange factor)
- MSN (moesin)
- ACTR2 (actin related protein 2)
- RLF (RLF zinc finger)
- PPP1R15A (protein phosphatase 1 regulatory subunit 15A)
- HELZ (helicase with zinc finger)
- RUNX1 (RUNX family transcription factor 1)
- KTN1 (kinectin 1)
- FMNL2 (formin like 2)
- PRKDC (protein kinase, DNA-activated, catalytic subunit)
- TPM3 (tropomyosin 3)
- RPL4 (ribosomal protein L4)
- IGF2BP2 (insulin like growth factor 2 mRNA binding protein 2)
- ZFAND3 (zinc finger AN1-type containing 3)
- CTNNA1 (catenin alpha 1)
- LIMCH1 (LIM and calponin homology domains 1)
- TEAD1 (TEA domain transcription factor 1)
- PICALM (phosphatidylinositol binding clathrin assembly protein)
- MACF1 (microtubule actin crosslinking factor 1)
- YWHAE (tyrosine 3-monooxygenase/tryptophan 5-monooxygenase activation protein epsilon)
- ZFC3H1 (zinc finger C3H1-type containing)
- EGLN1 (egl-9 family hypoxia inducible factor 1)
- ARGLU1 (arginine and glutamate rich 1)
- CD109 (CD109 molecule)
- CANX (calnexin)
- BNIP3 (BCL2 interacting protein 3)
- PNISR (PNN interacting serine and arginine rich protein)
- KIF5B (kinesin family member 5B)
- RAB8B (RAB8B, member RAS oncogene family)
- DYRK1A (dual specificity tyrosine phosphorylation regulated kinase 1A)
- HSPD1 (heat shock protein family D (Hsp60) member 1)
- SYNCRIP (synaptotagmin binding cytoplasmic RNA interacting protein)
- HNRNPH1 (heterogeneous nuclear ribonucleoprotein H1)
- EIF3A (eukaryotic translation initiation factor 3 subunit A)
- RPS3 (ribosomal protein S3)
- KMT2C (lysine methyltransferase 2C)
- CRIM1 (cysteine rich transmembrane BMP regulator 1)
- OGA (O-GlcNAcase)
- MCTP1 (multiple C2 and transmembrane domain containing 1)
- HOOK2 (hook microtubule tethering protein 2)
- ZMYM2 (zinc finger MYM-type containing 2)
- EIF4B (eukaryotic translation initiation factor 4B)
- SET (SET nuclear proto-oncogene)
- MATR3 (matrin 3)
- PLEC (plectin)

Decreased expression (100):
GAPDH, EGR1, VIM, LSAMP, ADAMTS6, SMURF2, NABP1, NEDD4L, EXT1, HMGA1, PHACTR1, NDRG1, HDAC9, NTM, RAB7A, SAMD3, SIPA1L3, TMSB10, ZSWIM6, ADAM19, ADAM32, SDCCAG8, PRKG1, POTEF, WNT2B,
ZCCHC7, RPS6, NETO1, MYO10, INTS6, PHLDA1, COL6A1, FOXP1, PTCHD4, MAPKAP1, MAML2, LOC102724023, ENO2, CDH13, PTPRK, KPNA4, PPP1R10, HMGA2, RPL35A, MYADM, ABL2, RPL28, CCN2, MICAL2, ESM1,
C2CD2, KCNQ3, SRGAP1, CD163L1, ZNF804A, DOCK4, PACS1, FLNC, WNT5B, NAV3, DGKI, PTPRG, ETV6, SPRED2, ADAMTS12, FOSL1, MYC, BTG1, RBMS3, ASTN2, COL27A1, SLC20A2, VCL, CDPF1, DHFR,
SLC7A1, RPS25, SASH1, CRK, MSANTD3, KYNU, HSPG2, TEX14, SHISA5, ATN1, TNNC1, SCG5, SLC8A1, FGF5, SEMA3C, ZBTB20, ADAMTS1, CLMP, RPL21, PRH1, RGMB, PAPPA, PRDM1, NLK, RFX8
